Set: CHD1
Organism: Homo sapiens
Source: Harmonizome dataset CM4AI KOLF21J CRISPRi Gene Perturbation Atlas
Set type: gene perturbation
Association: gene-gene perturbation associations by differential expression of gene A following perturbation of gene B
Measurement: gene expression by RNA-seq
chromodomain helicase DNA binding protein 1. The CHD family of proteins is characterized by the presence of chromo (chromatin organization modifier) domains and SNF2-related helicase/ATPase domains. CHD genes alter gene expression possibly by modification of chromatin structure thus altering access of the transcriptional apparatus to its chromosomal DNA template. [provided by RefSeq, Jul 2008] (NCBI Entrez Gene Database, 1105)

Increased expression (230):
ALB SLC25A45 SH2D6 DAPP1 KCNJ9 KCNJ5 OLIG1 OPRL1 NEU4 GRIA2 UPB1 NCF1 TM4SF4 DNAJC5G ASB15 UCN SLC5A9 ZNF492 CD1C RSPH6A CYP2E1 PON1 ASPA C11orf86 NRROS
CPLX4 RPEL1 MPP4 TDO2 STEAP4 DDX53 RNASE6 BTBD16 HRC MPL AVP SLC37A2 ZNF558 MROH2B TTLL2 SPDYE11 RIMBP3C GNG13 SPINK13 HBZ B3GNT3 NPR3 UPK3A TEX53 LOC122539214
VSIR H2BC1 EIF2S3B CES4A OTOF GPR35 STMN4 SPRR2F GUCY1A1 VEGFD DNAI7 PNMA6F TBC1D3I DRC3 TMEM238L CCDC197 CFAP107 DEFB131B CCDC187 MSANTD5 COL3A1 SRPK3 RAB36 SBSN MYOC
BHLHA9 ZBTB16 ZBTB12 CFAP99 ISM2 NDRG1 COX4I2 IL1R1 PTH ABHD15 PCP4L1 ZNF705D F5 GATA1 CLEC6A CCDC42 ACE2 LRRC70 TIMD4 HLX CLUL1 ONECUT3 SMYD1 COL11A2 KRT17
BCL2L15 HSD11B1 LYZ AGAP2 ZMYND10 HSPB7 LIMS2 ALDH3A1 TMIGD2 TMIGD3 CDH22 MAPK11 ECM1 BARHL2 APOD IL17REL FNDC9 NIPAL4 SPATA3 SH2D4B CLEC4C CYS1 GABRR1 BUB1 ITGB7
HSPA1L CTAGE9 MYF6 HLA-DQA2 RSAD2 C7orf33 APLNR SCNN1B EDN3 CD27 ANKS4B CD3E TGM1 SYT5 BPIFC SPNS3 SLC36A2 AGBL4 TTC22 ABCD2 SDSL ISX PADI4 CD226 ICAM4
C5orf46 SLC36A3 MMP10 SSX1 PADI6 WNT4 CASQ2 TRPM2 OR8J1 RERGL CITED1 DEFB134 PIK3R6 ZNF534 SLC51B AQP10 ABCA12 SNTN ACVR1C PABPC4L PM20D1 HMMR SAMD15 XTBD1 SMARCD2
PCDHB2 CCNB1 SPTLC2 KRABD5 COX6B1 LINGO1 LCN15 CCL25 FAM43B SRSF10 BORCS5 CTPS1 EHD1 PPP1R3F CELSR3 EIF4ENIF1 BACC1 KCTD18 PRORP PKD1L1 MRPL36 MT2A ADGRG1 C19orf25 PABIR2
FCER1G SFMBT2 ARPC1A TTLL6 TIMM8B ANKRD36B TMEM143 UNC79 GIPR SECISBP2L MRPL44 C2orf42 ZFTA UBE2V2 CACNA2D3 TRMT5 SLC7A11 ZC3H7B PLEKHB1 TMF1 RPE RFK ANKRD44 SLC1A3 PARVA
SLCO3A1 AURKA IFIT1 FOXRED2 LPAR2

Decreased expression (120):
MINAR1, GLRA3, PDZK1, CORO6, ADH6, CHD1, RSPH1, WDR5B, NKD2, BTBD18, ZNF396, ROM1, RORC, CACNB4, KCNJ8, VWA5B1, ACTA2, MUSTN1, CNTN5, COX8C, ZAR1L, C1QTNF2, PRRT1, LEF1, ERVFRD-1,
ZAN, SPOCK2, FAM167A, PLA2G4E, ART4, UTS2R, SIGLEC15, ADGRD1, KLF9, C11orf96, C16orf46, ZBTB41, STX6, CCNH, ZNF175, ZNF768, LYPLA1, GALNT16, RBM11, PLEKHF2, STXBP5L, RPL10, NRXN1, ULK1, INTS5,
SNW1, DNPH1, FMNL2, PREB, TRIM61, SULT2B1, C3orf49, CFAP54, SCUBE2, MAPK15, UFSP1, GLIS1, NSMAF, RAB3GAP2, EIF1B, ZNF750, MBD5, ALK, HMCN2, TAC1, CD82, LRRC39, ZNF723, GPR18, MMD2,
CD79B, ATP9B, WDR11, FAM76A, LEMD2, WDR24, TBCD, ZFAND2A, SUOX, AHCY, SLC6A16, UNC5A, MTMR10, ALG1, FLII, CCNYL1, GON4L, SHROOM2, CYFIP2, HMGB2, PIGW, PSTK, CDC42BPG, MAGT1, NYAP1,
TLE3, FBXO16, PEPD, WDR62, PLEKHA6, FEZ1, STEAP1, TTC13, HIPK3, PRR5L, RHOT2, DEPTOR, STAG2, HVCN1, COQ5, PLAC1, CLDN1, ANAPC2, CEP78, ADAT1
